# LJP006 MCF7 24H-radicicol-10

Organism: Homo sapiens
Source: Enrichr library LINCS L1000 Chem Pert
Set type: genes differentially expressed after treatment with a drug or compound
Resource: https://clue.io/

Up-regulated or higher (149):
- BNIP3 (BCL2 interacting protein 3)
- FTH1 (ferritin heavy chain 1)
- ABCB6 (ATP binding cassette subfamily B member 6 (LAN blood group))
- SOWAHC (sosondowah ankyrin repeat domain family member C)
- ATP2B1 (ATPase plasma membrane Ca2+ transporting 1)
- KRT6A (keratin 6A)
- ANKMY2 (ankyrin repeat and MYND domain containing 2)
- PI3 (peptidase inhibitor 3)
- FEZ2 (fasciculation and elongation protein zeta 2)
- TUBA4A (tubulin alpha 4a)
- HMGCR (3-hydroxy-3-methylglutaryl-CoA reductase)
- S100A7 (S100 calcium binding protein A7)
- LRRFIP1 (LRR binding FLII interacting protein 1)
- SLC7A11 (solute carrier family 7 member 11)
- ALDH3A1 (aldehyde dehydrogenase 3 family member A1)
- IFRD1 (interferon related developmental regulator 1)
- SLC5A3 (solute carrier family 5 member 3)
- GATA6 (GATA binding protein 6)
- HMGCS1 (3-hydroxy-3-methylglutaryl-CoA synthase 1)
- G6PD (glucose-6-phosphate dehydrogenase)
- PDGFA (platelet derived growth factor subunit A)
- SLC2A1 (solute carrier family 2 member 1)
- SULT1A1 (sulfotransferase family 1A member 1)
- SLC2A3 (solute carrier family 2 member 3)
- YES1 (YES proto-oncogene 1, Src family tyrosine kinase)
- ADM (adrenomedullin)
- ADAM17 (ADAM metallopeptidase domain 17)
- AKR1B1 (aldo-keto reductase family 1 member B)
- P4HA1 (prolyl 4-hydroxylase subunit alpha 1)
- TARP (TCR gamma alternate reading frame protein)
- NPC2 (NPC intracellular cholesterol transporter 2)
- SLC6A8 (solute carrier family 6 member 8)
- AKAP8L (A-kinase anchoring protein 8 like)
- NEU1 (neuraminidase 1)
- PHF1 (PHD finger protein 1)
- MIR22HG (MIR22 host gene)
- FOSL1 (FOS like 1, AP-1 transcription factor subunit)
- SNX11 (sorting nexin 11)
- KDM3A (lysine demethylase 3A)
- PPP1R2 (protein phosphatase 1 regulatory inhibitor subunit 2)
- MSMO1 (methylsterol monooxygenase 1)
- FN1 (fibronectin 1)
- CLDN8 (claudin 8)
- RIT1 (Ras like without CAAX 1)
- SARAF (store-operated calcium entry associated regulatory factor)
- TMEM45A (transmembrane protein 45A)
- SECISBP2L (SECIS binding protein 2 like)
- SLPI (secretory leukocyte peptidase inhibitor)
- QPRT (quinolinate phosphoribosyltransferase)
- CBR3 (carbonyl reductase 3)
- KLF10 (KLF transcription factor 10)
- SAR1A (secretion associated Ras related GTPase 1A)
- GCLC (glutamate-cysteine ligase catalytic subunit)
- BRD2 (bromodomain containing 2)
- NSFL1C (NSFL1 cofactor)
- RYBP (RING1 and YY1 binding protein)
- NQO1 (NAD(P)H quinone dehydrogenase 1)
- TXNIP (thioredoxin interacting protein)
- USP7 (ubiquitin specific peptidase 7)
- SC5D (sterol-C5-desaturase)
- AKR1B10 (aldo-keto reductase family 1 member B10)
- GCLM (glutamate-cysteine ligase modifier subunit)
- IL1R2 (interleukin 1 receptor type 2)
- CYB5R1 (cytochrome b5 reductase 1)
- AKR1C1 (aldo-keto reductase family 1 member C1)
- SCD (stearoyl-CoA desaturase)
- EMP3 (epithelial membrane protein 3 (MAM blood group))
- JMJD6 (jumonji domain containing 6, arginine demethylase and lysine hydroxylase)
- AKR1C3 (aldo-keto reductase family 1 member C3)
- OSER1 (oxidative stress responsive serine rich 1)
- SPTLC2 (serine palmitoyltransferase long chain base subunit 2)
- MXI1 (MAX interactor 1, dimerization protein)
- POPDC3 (popeye domain cAMP effector 3)
- AKR1C2 (aldo-keto reductase family 1 member C2)
- RNF114 (ring finger protein 114)
- WIF1 (Wnt inhibitory factor 1)
- FASTKD5 (FASTK mitochondrial RNA regulator 5)
- MAFG (MAF bZIP transcription factor G)
- HBEGF (heparin binding EGF like growth factor)
- DNAJB2 (DnaJ heat shock protein family (Hsp40) member B2)
- ME1 (malic enzyme 1)
- ERG28 (ergosterol biosynthesis 28 homolog)
- ZNF91 (zinc finger protein 91)
- NPC1 (NPC intracellular cholesterol transporter 1)
- ARAP2 (ArfGAP with RhoGAP domain, ankyrin repeat and PH domain 2)
- FADS1 (fatty acid desaturase 1)
- SERTAD2 (SERTA domain containing 2)
- FOXJ3 (forkhead box J3)
- BLVRB (biliverdin reductase B)
- NDRG1 (N-myc downstream regulated 1)
- IDS (iduronate 2-sulfatase)
- DDIT3 (DNA damage inducible transcript 3)
- STXBP1 (syntaxin binding protein 1)
- WSB1 (WD repeat and SOCS box containing 1)
- EPHX1 (epoxide hydrolase 1)
- YPEL5 (yippee like 5)
- HSPA1A (heat shock protein family A (Hsp70) member 1A)
- TXNRD1 (thioredoxin reductase 1)
- CAB39 (calcium binding protein 39)
- KTN1 (kinectin 1)
- GADD45A (growth arrest and DNA damage inducible alpha)
- TMEM41B (transmembrane protein 41B)
- MLLT11 (MLLT11 transcription factor 7 cofactor)
- JAG1 (jagged canonical Notch ligand 1)
- ALDOC (aldolase, fructose-bisphosphate C)
- MSRB1 (methionine sulfoxide reductase B1)
- HSPB8 (heat shock protein family B (small) member 8)
- SFN (stratifin)
- RRAGC (Ras related GTP binding C)
- REEP1 (receptor accessory protein 1)
- BNIP3L (BCL2 interacting protein 3 like)
- KLHL24 (kelch like family member 24)
- ABHD4 (abhydrolase domain containing 4, N-acyl phospholipase B)
- RHOF (ras homolog family member F, filopodia associated)
- TUBB2A (tubulin beta 2A class IIa)
- UBE3A (ubiquitin protein ligase E3A)
- P4HA2 (prolyl 4-hydroxylase subunit alpha 2)
- LPIN1 (lipin 1)
- SQLE (squalene epoxidase)
- HP (haptoglobin)
- ACSL3 (acyl-CoA synthetase long chain family member 3)
- HMOX1 (heme oxygenase 1)
- RIOK3 (RIO kinase 3)
- USP47 (ubiquitin specific peptidase 47)
- TNPO1 (transportin 1)
- DDIT4 (DNA damage inducible transcript 4)
- MAP2K3 (mitogen-activated protein kinase kinase 3)
- ADGRE5 (adhesion G protein-coupled receptor E5)
- PIR (pirin)
- RBPJ (recombination signal binding protein for immunoglobulin kappa J region)
- UCHL1 (ubiquitin C-terminal hydrolase L1)
- ATP1B1 (ATPase Na+/K+ transporting subunit beta 1)
- UBXN4 (UBX domain protein 4)
- EMC3 (ER membrane protein complex subunit 3)
- RLF (RLF zinc finger)
- DEGS1 (delta 4-desaturase, sphingolipid 1)
- RABEP2 (rabaptin, RAB GTPase binding effector protein 2)
- EGF (epidermal growth factor)
- DHCR7 (7-dehydrocholesterol reductase)
- GABARAPL1 (GABA type A receptor associated protein like 1)
- MPZL1 (myelin protein zero like 1)
- FADS2 (fatty acid desaturase 2)
- TMEM87A (transmembrane protein 87A)
- MAP1LC3B (microtubule associated protein 1 light chain 3 beta)
- HSPA6 (heat shock protein family A (Hsp70) member 6)
- CLEC3B (C-type lectin domain family 3 member B)
- SQSTM1 (sequestosome 1)
- DHCR24 (24-dehydrocholesterol reductase)
- SLC25A36 (solute carrier family 25 member 36)

Down-regulated or lower (216):
ACTG2, AGR2, AKAP12, AKR7A2, AKR7A3, ANP32A, ANXA3, ANXA6, APEX1, AREG, ARHGDIB, ARMCX2, ASF1B, ASPM, BIRC5, BUB1, C3, CAMK2N1, CAV1, CCNA2, CCNB2, CCND1, CCNF, CDC20, CDC25A,
CDC42, CDC45, CDCA3, CDK1, CDK2, CDK4, CDKN2C, CDKN3, CDT1, CENPA, CENPF, CENPU, CEP55, CHMP4A, CHN1, CIRBP, CKS1B, CLDN3, CLDN7, COL1A2, CSTA, CXCL12, DENND2D, DEPTOR, DGKZ,
DHFR, DLGAP5, DLK1, DMAC2L, DSCC1, DTL, E2F8, EFEMP1, EREG, ESPL1, ESR1, EXOSC5, EZH2, FAM216A, FANCI, FARP1, FBP1, FEN1, FILIP1L, FOXM1, FXYD6, GABRP, GATM, GINS1, GINS2,
GNG11, GRIA2, GTSE1, HAUS4, HDGFL3, HLF, HMGB2, HMMR, HNMT, IFI6, IFITM1, IFITM3, IGF1, IGF1R, IGFBP4, IGFBP7, IGL, IL17RB, IMPDH2, IPO4, ISG15, JPT1, KANK1, KIF15, KIF20A,
KIF23, KIF4A, KPNA2, KRT23, KRT7, LGR5, LMNB1, LOC100505650, LOXL1, MAD2L1, MARCKS, MARCKSL1, MCM2, MCM3, MCM4, MCM5, MCM6, MCM7, MGP, MKI67, MREG, MTHFD1, MUC16, MYB, MYBL1,
MYOF, NBN, NDC80, NEDD9, NEIL3, NEK2, NFIB, NHERF1, NID1, NME1, NR2F1, NR2F2, NUP85, PAFAH1B3, PBK, PBX1, PCLAF, PDE4B, PDGFRA, PDLIM3, PLK1, PLK4, PLS1, PON3, PPA1,
PRC1, PRDX4, PRIM1, PRKDC, PSPH, PXDN, RAB25, RAB31, RAD51AP1, RANBP1, RARRES2, RBM3, RCC1, RFC3, RNASEH2A, RPIA, RRM2, RUVBL1, SCCPDH, SCUBE2, SEPHS1, SERPINA6, SERPINF1, SFRP4, SLC24A3,
SLC4A4, SLC5A6, SMC2, SNRPE, SORL1, SOX4, SPARC, SPARCL1, SPC25, SPDEF, SRM, SRSF6, STMN1, SYBU, TACC3, TACSTD2, TFDP1, TFF1, TFF3, TFPI2, THBS1, TIMELESS, TIMM9, TK1, TMEM176A,
TMPO, TOP2A, TPX2, TRIM14, TRIP13, TRMT5, TSEN2, TUBA1A, TUBB, TYMS, UBE2C, VCAN, VRK1, YKT6, ZFPM2, ZWINT
